LJP006 MCF7 24H-BI-2536-0.04
Homo sapiens, Enrichr library LINCS L1000 Chem Pert

Set type: genes differentially expressed after treatment with a drug or compound
Resource: https://clue.io/

Up-regulated or higher (44):
- MT1X (metallothionein 1X)
- RHOBTB3 (Rho related BTB domain containing 3)
- TMEM100 (transmembrane protein 100)
- SNX11 (sorting nexin 11)
- CRYAB (crystallin alpha B)
- H1-2 (H1.2 linker histone, cluster member)
- STAR (steroidogenic acute regulatory protein)
- CITED2 (Cbp/p300 interacting transactivator with ED-rich tail 2)
- CAST (calpastatin)
- MT1G (metallothionein 1G)
- RAPGEF2 (Rap guanine nucleotide exchange factor 2)
- MCUR1 (mitochondrial calcium uniporter regulator 1)
- MT1E (metallothionein 1E)
- PALLD (palladin, cytoskeletal associated protein)
- TNFRSF21 (TNF receptor superfamily member 21)
- NAT1 (N-acetyltransferase 1)
- IRS1 (insulin receptor substrate 1)
- CCN2 (cellular communication network factor 2)
- SERPINA3 (serpin family A member 3)
- TIMP3 (TIMP metallopeptidase inhibitor 3)
- LTBP1 (latent transforming growth factor beta binding protein 1)
- CTSB (cathepsin B)
- WASHC4 (WASH complex subunit 4)
- GREM1 (gremlin 1, DAN family BMP antagonist)
- CRISPLD2 (cysteine rich secretory protein LCCL domain containing 2)
- SCRG1 (stimulator of chondrogenesis 1)
- MT2A (metallothionein 2A)
- EGFR (epidermal growth factor receptor)
- TGOLN2 (trans-golgi network protein 2)
- PDGFC (platelet derived growth factor C)
- MT1H (metallothionein 1H)
- SEMA3C (semaphorin 3C)
- PTX3 (pentraxin 3)
- CLCA2 (chloride channel accessory 2)
- PCDH9 (protocadherin 9)
- PLK1 (polo like kinase 1)
- PTGDS (prostaglandin D2 synthase)
- CPA3 (carboxypeptidase A3)
- SCYL3 (SCY1 like pseudokinase 3)
- ABCC5 (ATP binding cassette subfamily C member 5)
- IKZF1 (IKAROS family zinc finger 1)
- PIP (prolactin induced protein)
- VCAN (versican)
- UTP14A (UTP14A small subunit processome component)

Down-regulated or lower (36):
- TMSB15A (thymosin beta 15A)
- PCP4 (Purkinje cell protein 4)
- HLA-DQB1 (major histocompatibility complex, class II, DQ beta 1)
- MCM2 (minichromosome maintenance complex component 2)
- POLE2 (DNA polymerase epsilon 2, accessory subunit)
- GNAS (GNAS complex locus)
- TLCD3A (TLC domain containing 3A)
- PLBD1 (phospholipase B domain containing 1)
- OXA1L (OXA1L mitochondrial inner membrane insertase)
- SRSF7 (serine and arginine rich splicing factor 7)
- HLA-DQA1 (major histocompatibility complex, class II, DQ alpha 1)
- ST3GAL5 (ST3 beta-galactoside alpha-2,3-sialyltransferase 5)
- CYP4B1 (cytochrome P450 family 4 subfamily B member 1)
- CCNE2 (cyclin E2)
- GDF15 (growth differentiation factor 15)
- ITM2A (integral membrane protein 2A)
- GLB1L2 (galactosidase beta 1 like 2)
- DUSP6 (dual specificity phosphatase 6)
- MCTP1 (multiple C2 and transmembrane domain containing 1)
- GAL (galanin and GMAP prepropeptide)
- MCM6 (minichromosome maintenance complex component 6)
- IFITM3 (interferon induced transmembrane protein 3)
- PTPRO (protein tyrosine phosphatase receptor type O)
- NES (nestin)
- RAD51AP1 (RAD51 associated protein 1)
- MPZL2 (myelin protein zero like 2)
- CD200 (CD200 molecule)
- MECOM (MDS1 and EVI1 complex locus)
- NMU (neuromedin U)
- S100A14 (S100 calcium binding protein A14)
- PAIP1 (poly(A) binding protein interacting protein 1)
- RGS5 (regulator of G protein signaling 5)
- ALDH1A3 (aldehyde dehydrogenase 1 family member A3)
- ZNF423 (zinc finger protein 423)
- IGL (immunoglobulin lambda locus)
- STC2 (stanniocalcin 2)
